Organism: Homo sapiens
Source: Harmonizome dataset CMAP Signatures of Differentially Expressed Genes for Small Molecules
Set type: small molecule perturbation
Association: gene-small molecule associations by differential expression of gene following small molecule perturbation
Measurement: gene expression by microarray

Increased expression (100):
HS3ST2, LRP5, PPP1R13L, CEMIP2, YLPM1, DNAI4, RAB6B, ITGB4, MBL1P, ARAP1, RARG, MRPL20, PRAMEF11, SV2C, FLJ11292, KANK1, LZTS3, HAB1, NR4A3, LMTK1, CCL22, COL1A1, CNTN1, KLK3, SPAM1,
CEBPD, ATP10A, SLC30A3, GPX3, PLSCR3, HNMT, SMPD2, EML2, DPEP2, H2AJ, MMP14, AP1M2, MTHFR, ARHGAP26, GPM6B, SOX10, ING2, PRELID3A, CTNS, ALDH4A1, LINC00115, EN1, ZNF839, ATP6V0A2, BCL2L10,
ZNF646, NUDT7, EPS8L1, MAGEA5P, SRD5A2, BGN, CYP27B1, ELOVL5, PFKFB4, COMT, IGHMBP2, RAB33A, CLDN17, ZFHX4, LRRC20, KDELR3, SDC1, MYH14, GALNT8, LINC00472, PSD, NFKBIB, LRRN2, SH3BGR, DCAF15,
ITGB1BP2, GPC4, PURG, PTGER3, SIGLEC7, SPARC, TSNAXIP1, COPE, CREM, ADAMTS7, OR7E47P, DMP1, RFX2, ADRA2C, KRT86, CCL27, CREBBP, THBS1, LOC257152, ALOX5, ST6GAL1, MTHFSD, RPL35A, CD59, SPINK5

Decreased expression (98):
ABCB4 ABCC2 ACD AEN BRAF C11orf21 CHRNA5 CIDEC CRYL1 CTSO CWF19L1 DCAF17 DEPDC1 DHRS3 DNM3 DPF2 DRC9 EMSY FER FGL1 FKBP5 FZD2 GABRA2 GPR63 GPRASP1
GTF2A1 GUF1 HDAC5 HMCES IFI6 IGLV1-44 IL11RA ITGA2 KCTD20 KCTD7 KIAA0319L KIF1B KPNA5 LINC00260 LNPEP LOC157562 LTBP2 LTC4S LY6E MAGEF1 MAP3K14 MB MCRS1 METTL8 MICA
MMACHC MON1B MXD3 NAG18 NDE1 NIPAL2 NOD2 ODF2 OR7E156P PACC1 PEX26 PLTP PMFBP1 PPP3R1 PRKAB2 PSKH1 QTRT1 RABL6 RHBDF2 SLC7A2 SLC8B1 SMU1 SNX15 SP140 SPATA1
SPINT1 SPTLC3 SREBF1 ST7L STAG3L4 STK16 TAF13 TAS2R10 TBXAS1 THEM6 TINF2 TMC5 TRDMT1 TRPV1 ULBP2 USB1 VPS39 WDR76 XYLT2 ZNF345 ZNF350 ZNF573 ZNF862

Set: prazosin-3098
